Organism: Homo sapiens
Source: CM4AI KOLF21J CRISPRi Gene Perturbation Atlas, Harmonizome

Up-regulated genes (197):
ACER1 ACSBG2 ADCY3 ADGRE3 AMIGO2 ANGPTL8 APOBEC3A APOL1 AQP1 AQP6 AQP7 AQP9 ARHGEF6 ARMH2 ASB11 ASB5 ASIC4 ASZ1 B3GALT2 C12orf71 C13orf46 C1QTNF9B CADPS2 CALHM3 CAMKMT
CCDC15 CCNO CDC25A CEACAM16 CELA1 CHRFAM7A CKAP2 CLEC2D CLEC4D CMTM2 CNIH1 CNTNAP4 COL8A1 COX6A2 COX8C CRH CSNK2A2IP CTXN1 CXorf58 DCT DLX2 DLX3 DPYSL3 DUSP4 EGR2
EMC2 EN1 EPHA5 ESAM FAM221B FAM3D FGF10 FOXI2 FRK GABRG1 GAGE10 GLYATL3 GOLGA7B GPNMB GPR141 GPR62 GPR78 GRIK4 GSDMC H3C13 HBA1 HCST HOPX HS3ST4 HSD17B13
HTR1B HTRA4 IL1A IL1B IL21R INSL3 INTS15 KCNH3 KCNT1 KRTAP8-1 LAMB3 LANCL2 LANCL3 LDHC LORICRIN LPA LRBA MAJIN MAPK11 MB MCHR2 MMP12 MMP28 MUC20 MYBPH
MYCBP2 MYH6 MZB1 NAXD NDST4 NHLRC4 NLGN1 NOL9 NPIPA8 OIT3 OPRL1 OR1R1 OR2AG2 OR51M1 OR52H1 OR56B2 OXT P2RY13 P2RY8 PAPOLB PAQR9 PAX4 PCDHGB4 PCP2 PEX26
PIH1D2 PLD3 PLG PLGLB2 PNPLA6 POU3F2 PPP1R3F PPP1R3G PPY PROX2 PRR4 PRSS55 PTH1R PTPN22 RANBP6 RAX2 RETREG2 RNF111 S100G SARDH SCEL SCRT1 SH2D7 SH3TC1 SLC12A3
SLC23A3 SLC25A33 SLC34A3 SLC39A5 SLC60A2 SLC6A5 SMIM38 SMIM47 SNCAIP SPAAR SPANXC SPDYC SPMAP1 SPMAP2L SPRR2A SQOR SRL SRMS SYPL2 TBC1D26 TBX20 TBXA2R TBXT TCAP TEKTL1
TEX12 TGM3 THEMIS2 TIMD4 TIMM50 TMEM238L TMIGD2 TPTE TRA2A TREML1 TUBA1B ULBP1 USH1G USP50 VAX2 VPS51 VSIR XPNPEP2 ZKSCAN3 ZNF575 ZNF641 ZNF763

Silenced gene: ABCB10
